Gene set: Allyl Alcohol-32 mg/kg in Saline-Rat-Liver-3d
Species: Rattus norvegicus
Database: Enrichr library DrugMatrix
Set type: genes differentially expressed in rat or human cells and tissues after a compound
Resource: https://ntp.niehs.nih.gov/drugmatrix/

Up-regulated or higher (301):
A2m Abcc6 Acaa1b Acadl Acads Acox1 Acta2 Adh1c Adh4 Ahcy Aifm1 Akr1b15 Akr1d1 Akr7a3 Alb Aldh3a2 Aldh6a1 Anapc5 Ankrd13c Anxa5 Aox1 Apoa1 Apoa5 Apoe Arhgap11a
Atp5f1d Atp5mc2 Bcap31 Bsg Btg2 C13h1orf115 C1qbp C2 C3 C4bpa C4bpb C9 Calm2 Calm3 Cand1 Canx Carhsp1 Ccl2 Ccna2 Ccni Ccz1 Cd14 Cd63 Cdca8 Cdk1
Cdkn2c Cdv3l1 Ces1c Cfi Cfl1 Chac1 Chpt1 Churc1 Cisd3 Cltc Clu Coa5 Col4a1 Copa Cox5a Cp Cpped1 Cpt2 Cr1l Crat Creg1 Csrp1 Ctsd Cyp2c22 Dctpp1
Ddc Decr1 Dnajc9 Dstn Dusp3 Dync1i2 Eci3 Eef1b2 Eef1g Ehhadh Ei24 Eif3h Eif5b-ps1 Emc10 Emc3 Enc1 Enpp3 Epcam Ephx1 Ephx2 Esd Fabp7 Fads1 Fads2 Fam120a
Fbxw5 Fgb Fmo5 Fth1 Furin Fzd5 G0s2 G6pc1 Gabarap Galnt2 Gars1 Gc Gclc Gclm Gda Glul Gmfg Gpnmb Gspt1 Gsta2 Gstm1 Gsta3 Gstp1 Gstt3 Guk1 Hadhb
Haus4 Hmgb2 Hmgn1 Hmox1 Hnrnpa1 Hnrnpk Hnrnpm Hp Hrg HSD3B Hspa5 Hspa8 Ibsp Ifrd1 Immt Ip6k1 Isyna1 Itih3 Itih4 Jun Kdelr1 Kifc1 Klf6 Kmt5a Lamtor2
Lcn2 Lgals3 Lgals3bp LOC120102456 Lrpap1 Lyplal1 Lyz2 Maob Mgmt Mif Mki67 Mlec Mrfap1 Mrpl17 Mrps12 Mrps7 Myh9 Ndufa3 Ndufb7 Nedd4 Net1 Nfe2l2 Nfib Ninj1 Nipsnap3a
Nit1 Nlgn2 Nme2 Nnt Npepl1 Npm1 Nqo1 Nr1h4 Orm1 Os9 Osbpl9 P4hb Pbld1 Pck1 Pcolce Pdia3 Pdlim1 Pgam1 Pgk1 Pgrmc1 Pigr Pklr Plbd2 Pmpca Pnrc1
Pon2 Ppdpf Ppp2cb Prc1 Prdx2 Prelid1 Psenen Psmd2 Ptgr1 Pts Pyroxd2 Rab5if Rack1 Rad23b Rbbp7 Reep6 Retsat RGD1561181 RGD1564906 Rpl10a Rpl12 Rpl23 Rpl29 Rpl6 Rps10
Rps15 Rps17 Rps19 Rps20 Rps3a Rps5 Rps6 Rps8 Rpsa Rrm1 S100a16 S100a4 Sdcbp Sec11a Selenbp1 Selenoh Serpina10 Serpina3c Sert1 Slc22a1 Slc25a10 Slc25a25 Slc25a3 Slc25a30 Slpi
Smad5 Smpd1 Snrpel1 Snw1 Sparc Spc24 Sptbn1 Stard10 Stmn1 Sult1a1 Swi5 Tacr1 Tagln2 Taldo1 Tcea3 Tcp1 Tgif1 Tgm2 Tln1 Tmbim6 Tmed10 Tmed9 Tmem176a Tmt1a Trappc1
Tsen34 Ttc13 Tuba1b Tubb4b Tubb5 Txn1 Tyrobp Ubqln1 Ugp2 UGT1A6 Ugt2b15 Upb1 Uqcrc2 Uqcrh Vdac2 Vdac3 Vim Vmp1 Wdr1 Wfdc2 Wsb2 Ybx1 Ybx3 Yipf1 Zfp36l1

Down-regulated or lower (299):
Aadac Abat Abcc2 Acaa2 Acadm Acly Acox2 Acsl4 Acss2 Adhfe1 Adi1 Adtrp Akr1c14 Alas2 Alcam Amacr Anapc11 Ang Apcs Apoa2 Apoc1 Araf Asgr2 Aspg Tat
Atp1b1 Atp5f1a Atp5mc1 Atp5mc3 Atp6v0b Avpr1a Azgp1 Baat Banf1 Bckdhb Bet1 Bkgd Bola1 Bri3 C18h18orf32 C1qa C5h1orf210 Ca3 Cavin3 Cbs Ccdc126 Ccl6 Cd302 Cd74 Cdc50a
Cdh1 Cdo1 CES5 Cisd1 Cmbl Cmpk1 Comt Cops9 Coq10a Cox14 Cox7b Cpn1 Cpq Crem Ctdsp1 Ctsh Cyb5a Cyp1a2 Cyp2a2 Cyp2c11 Cyp2c6 Cyp2e1 Cyp7a1 Dcxr Depp1
Dgat2 Dio1 Dnajc12 Dnase1l3 Uox Dpyd Dpys Echdc1 Echdc2 Eif2s1 Eif2s2 Eif5 Enpp2 Etfb Ethe1 F10 Fabp1 Fasn Fbp1 Fbxo7 Fbxo9 Fcna Fetub Fmo1 Fmo3
Gamt Gchfr Gck Gckr Gfm1 Gjb1 Glod5 Gls2 Gnmt Gnpnat1 Grpel1 Gys2 Haao Hacl1 Hal Hao2 Herpud1 Hmga2 Hsd17b2 Hsd17b6 Hspe1 Htra1 Igfbp3 Il6r Inmt
Insig2 Isca2 Jade1 Kcna2 Khk Pnp Kynu Lamtor1 Lcat Ldha Ldhal1 Lipc LOC120101643 LOC679725 Lrp1 Lsr Lypla1 Map2k5 Mat1a Mbl1 Mcee Mdh1 Mgat4b Mgst1 Mmd2
Mpc1 Mpnd Mrpl53 Mrpl9 Mrps35 Mrps5 Msrb1 Mtarc1 Mtch2 Ndufa10l1 Ndufa5 Ndufb10 Ndufb11 Ndufb5 Ndufb8 Nipsnap1 Nit2 Nos2 Nr0b2 Nrbp2 Nrep Nupr1 Osgin1 Otc Pabir1
Pah Papss2 Pccb Pdia4 Pecr Pemt Pgap6 Phb2 Pkdcc Plaat3 Plau Plbd1 Plg Plpp3 Pmvk Polg2 Pon1 Popdc2 Ppa1 Ppcs Ppif Ppp1r3c Ppp4r3a Prkd3 Prlr
Proc Prodh1 Prodh2 Prph Psma1 Psma4 Psma6 Psmb10 Psmb3 Psmd4 Psmg1 Pttg1ip Pxmp2 Qprt Rab17 Rab29 Rarres2 Rbp1 Rcl1 Rdh11 Rdh7 RGD1565157 Rida Rnase4 Rnls
Rpl18 Rrp7a RT1-Da Sar1b Sc5d Sccpdh Scp2 Sdc2 Sdf2l1 Sdhb Sds Selenof Selenop Serpina11 Serpina3m Serpind1 Serping1 Sigmar1 Slc10a1 Slc19a2 Slc22a7 Slc2a2 Slc37a4 Slc38a3 Slc66a2
Smim14 Snrnp25 Spp2 Srd5a1 St3gal6 Stac3 Stat2 Stbd1 Sub1 SULT1C1 Sult1e1 Sult2a1 Tbca Thap3 Timm10 Timm8a1 Tln2 Tmed7 Tmem150a Tmem256 Tmem50a Tmem97 Tor1a Tpsb2 Tpt1
Tsc22d1 Tsku Tst Ttc1 Ttn Txndc15 Txnip Ube2b Ube2f Ube2l6 Ubl3 Ugdh Uqcc2 Urah Use1 Vegfa Vkorc1 Vps29 Vps51 Vtn Wbp2 Zeb1 Zfand6 Zfp354a
